Set: CPC015 A549 24H-prednisolone acetate-10.0
Species: Homo sapiens
Database: Enrichr library LINCS L1000 Chem Pert
Set type: genes differentially expressed after treatment with a drug or compound
Resource: https://clue.io/

Up-regulated or higher (53):
- AAGAB (alpha and gamma adaptin binding protein)
- ALDOB (aldolase, fructose-bisphosphate B)
- ANP32A (acidic nuclear phosphoprotein 32 family member A)
- ANXA11 (annexin A11)
- ARFRP1 (ARF related protein 1)
- ARHGAP26 (Rho GTPase activating protein 26)
- ARL4A (ARF like GTPase 4A)
- ARTN (artemin)
- ATP2B3 (ATPase plasma membrane Ca2+ transporting 3)
- ATP6V1F (ATPase H+ transporting V1 subunit F)
- ATXN7L1 (ataxin 7 like 1)
- BABAM2 (BRISC and BRCA1 A complex member 2)
- CAND1 (cullin associated and neddylation dissociated 1)
- CD36 (CD36 molecule (CD36 blood group))
- CIZ1 (CDKN1A interacting zinc finger protein 1)
- CLCNKB (chloride voltage-gated channel Kb)
- CREBBP (CREB binding lysine acetyltransferase)
- DDX31 (DEAD-box helicase 31)
- DUSP3 (dual specificity phosphatase 3)
- EPS8 (EGFR pathway substrate 8, signaling adaptor)
- FMO2 (flavin containing dimethylaniline monoxygenase 2)
- FPGS (folylpolyglutamate synthase)
- FRMPD4 (FERM and PDZ domain containing 4)
- GCAT (glycine C-acetyltransferase)
- GLP2R (glucagon like peptide 2 receptor)
- IGFBP1 (insulin like growth factor binding protein 1)
- IGFBP2 (insulin like growth factor binding protein 2)
- IGSF9B (immunoglobulin superfamily member 9B)
- INF2 (inverted formin 2)
- ITGB3 (integrin subunit beta 3)
- KPNA6 (karyopherin subunit alpha 6)
- KRT4 (keratin 4)
- MAP2K2 (mitogen-activated protein kinase kinase 2)
- MARCKS (myristoylated alanine rich protein kinase C substrate)
- NPBWR2 (neuropeptides B and W receptor 2)
- NR2F6 (nuclear receptor subfamily 2 group F member 6)
- NTRK2 (neurotrophic receptor tyrosine kinase 2)
- OGT (O-linked N-acetylglucosamine (GlcNAc) transferase)
- PMP22 (peripheral myelin protein 22)
- PMPCA (peptidase, mitochondrial processing subunit alpha)
- PNLIPRP2 (pancreatic lipase related protein 2 (gene/pseudogene))
- RARB (retinoic acid receptor beta)
- SSBP2 (single stranded DNA binding protein 2)
- ST3GAL6 (ST3 beta-galactoside alpha-2,3-sialyltransferase 6)
- STUB1 (STIP1 homology and U-box containing protein 1)
- TG (thyroglobulin)
- TRIM13 (tripartite motif containing 13)
- ZNF783 (zinc finger protein 783)
- ZNF79 (zinc finger protein 79)
- ZNHIT2 (zinc finger HIT-type containing 2)
- ZNHIT6 (zinc finger HIT-type containing 6)
- ZSCAN18 (zinc finger and SCAN domain containing 18)
- ZSCAN2 (zinc finger and SCAN domain containing 2)

Down-regulated or lower (62):
CARMIL1, FERMT2, COX7C, ALDH7A1, DHRS11, ARHGEF18, AAK1, APAF1, AHCYL2, BNIP3, ADI1, TEAD3, GAPDH, CETN1, MTCL1, EIF2AK1, APOBEC3G, EPAS1, ITGA4, TSPAN4, OXCT1, IDS, CDKN2D, APOE, STX1A,
ALG12, REEP4, CCDC15, ERBB2, EIF1AX, RREB1, CPA2, COMMD8, PRR5, TMEM109, RPA1, NPEPL1, NOP14-AS1, EPRS1, TXNRD1, CNPPD1, POU4F2, KNG1, DNTTIP2, GMFB, TRAM2, CBX8, PRPF18, ASAP2, BCAP29,
ADAT1, LINC00574, EFCAB11, KCNMA1, CD33, COPS7B, KAT8, RB1, DMC1, PROS1, ARMH3, APEH
